Organism: Homo sapiens
Source: Harmonizome dataset CM4AI KOLF21J CRISPRi Gene Perturbation Atlas
Set type: gene perturbation
Association: gene-gene perturbation associations by differential expression of gene A following perturbation of gene B
Measurement: gene expression by RNA-seq

Increased expression (221):
EPHA5, FMO2, MYZAP, HNRNPU, CYS1, TMPRSS11F, TFEB, GCSAM, ITK, CSAG1, DLK1, MMP10, RTN4RL1, WFDC6, GZMM, KLHL35, LGALS2, SPAAR, ASGR2, RNF227, PSORS1C2, GPR75, PLXDC2, ZSCAN5B, OVGP1,
STK17A, AKR7L, FOXL1, SLC6A18, MAP3K7CL, ST14, ALB, CFHR5, SIX2, CD274, BSND, TAL2, HAS1, ABCG5, C3orf22, OR1L6, SLC6A4, NKTR, DLL4, GNG13, SIGLEC7, SLC25A41, ADTRP, CYP2A13, SPINK4,
BTK, TRIM15, FGL1, PON1, SLC35G5, HES3, PGBDF, LRRC63, NRN1, DRC5, ALX4, SPRR2F, LMNTD1, IFIT1B, WDR64, PROC, GATA5, PRPF38A, SLC22A8, HAO2, CES4A, THSD8, ADAMTSL4-AS2, MOSMO, CLEC20A,
CBY2, GARS1, H3-5, ERVW-1, SPATS1, PNPLA1, FRK, KLHL33, PCDHA3, LIPF, CPED1, FRMD7, FPR1, TBX20, SLC22A10, SYCP2, PTPRQ, DMP1, NPIPB11, ARMS2, TCF23, GLP2R, SCRT2, CXCL16, TMEM235,
IL31RA, NXPE1, GUCA1C, ATOH7, TCF21, LYL1, VWA7, CHI3L2, KISS1, PCDH12, P2RX2, PDZRN4, LRRC15, CTAGE4, DEFB107B, BTNL2, EPGN, PAG1, ERMN, HP, FBXO39, SPZ1, KCNK9, SERPINB12, HK3,
CHIT1, TSPAN19, SERPINB3, ADCY4, TTC24, GSDMC, SIDT1, CFI, CFH, NOTCH4, OR13G1, MYLK2, LOC124901449, TPPP2, C7orf33, AGAP2, LY9, OTOP1, HAND2, CSF1R, CRTAM, CALML6, CALML4, ATP6V0D2, ADCYAP1,
TLDC2, RASA2, GRM6, DSPP, APOA1, ZPLD1, ASCL3, UPF3A, KCNK15, MYOZ2, CD8A, SULT1C3, SLC39A12, CARNS1, ADGRF5, VTCN1, MYO16, NLRP5, LRRC74A, TMC2, R3HDML, GALR3, THEMIS, CNPPD1, SYT11,
SDHD, CLDN18, ART3, NUTF2, FNDC3A, LCN10, DRD3, CKLF, TMEM47, BIK, LCT, RAB5A, TSFM, PTGS1, LOC124902436, TPH1, ERP29, SRBD1, SEZ6L, MYNN, TCP10L, ETNK1, NUP93, MT1X, NES,
NFYB, ZNG1C, CARF, USP42, OSBP2, B9D2, SLC7A7, QPCT, SHROOM3, PPIB, DOLK, RNF38, ABCB5, AKAP7, TNFSF11, CFAP97, FHIP1A, EIF4G2, PALB2, RHOBTB1, TOPORS

Decreased expression (116):
- TMPRSS11E (transmembrane serine protease 11E)
- HTR1E (5-hydroxytryptamine receptor 1E)
- TRIM66 (tripartite motif containing 66)
- ZNF442 (zinc finger protein 442)
- CMKLR1 (chemerin chemokine-like receptor 1)
- SERTAD4 (SERTA domain containing 4)
- POTEJ (POTE ankyrin domain family member J)
- FAM3B (FAM3 metabolism regulating signaling molecule B)
- FPR2 (formyl peptide receptor 2)
- ZNF597 (zinc finger protein 597)
- PRB2 (proline rich protein BstNI subfamily 2)
- TSKS (testis specific serine kinase substrate)
- ADAM21 (ADAM metallopeptidase domain 21)
- LRTM3 (leucine rich repeat transmembrane protein 3)
- DRP2 (dystrophin related protein 2)
- C16orf54 (chromosome 16 open reading frame 54)
- KNG1 (kininogen 1)
- ARRDC3 (arrestin domain containing 3)
- SIRT4 (sirtuin 4)
- KCNE5 (potassium voltage-gated channel subfamily E regulatory subunit 5)
- RASA4B (RAS p21 protein activator 4B)
- LNX2 (ligand of numb-protein X 2)
- PARD6G (par-6 family cell polarity regulator gamma)
- OR52A5 (olfactory receptor family 52 subfamily A member 5)
- TRPC5OS (TRPC5 opposite strand)
- HLA-DPA1 (major histocompatibility complex, class II, DP alpha 1)
- MTHFD2L (methylenetetrahydrofolate dehydrogenase (NADP+ dependent) 2 like)
- RAMP3 (receptor activity modifying protein 3)
- ZNF160 (zinc finger protein 160)
- SLC30A10 (solute carrier family 30 member 10)
- C1QTNF1 (C1q and TNF related 1)
- GABRD (gamma-aminobutyric acid type A receptor subunit delta)
- TEX19 (testis expressed 19)
- GRIN3B (glutamate ionotropic receptor NMDA type subunit 3B)
- UNC93A (unc-93 homolog A)
- RAG1 (recombination activating 1)
- CALR3 (calreticulin 3)
- MOB1A (MOB kinase activator 1A)
- ETFDH (electron transfer flavoprotein dehydrogenase)
- QRFP (pyroglutamylated RFamide peptide)
- DNAAF8 (dynein axonemal assembly factor 8)
- RTL9 (retrotransposon Gag like 9)
- MUCL3 (mucin like 3)
- IL40 (interleukin 40)
- P2RY13 (purinergic receptor P2Y13)
- ZFP1 (ZFP1 zinc finger protein)
- MRPL30 (mitochondrial ribosomal protein L30)
- THSD7B (thrombospondin type 1 domain containing 7B)
- GPR83 (G protein-coupled receptor 83)
- NPIPB7 (nuclear pore complex interacting protein family member B7)
- KLF1 (KLF transcription factor 1)
- ZNF609 (zinc finger protein 609)
- GIPR (gastric inhibitory polypeptide receptor)
- SLC6A11 (solute carrier family 6 member 11)
- NIPAL4 (NIPA like domain containing 4)
- CSRNP3 (cysteine and serine rich nuclear protein 3)
- ZHX1 (zinc fingers and homeoboxes 1)
- ABRAXAS2 (abraxas 2, BRISC complex subunit)
- VKORC1L1 (vitamin K epoxide reductase complex subunit 1L1)
- ALG12 (ALG12 alpha-1,6-mannosyltransferase)
- JAKMIP1 (janus kinase and microtubule interacting protein 1)
- TMEM8B (transmembrane protein 8B)
- CRY1 (cryptochrome circadian regulator 1)
- CTTNBP2 (cortactin binding protein 2)
- TPO (thyroid peroxidase)
- MTM1 (myotubularin 1)
- DNAJB11 (DnaJ heat shock protein family (Hsp40) member B11)
- RAB27B (RAB27B, member RAS oncogene family)
- OXTR (oxytocin receptor)
- PTGER3 (prostaglandin E receptor 3)
- ARHGEF38 (Rho guanine nucleotide exchange factor 38)
- MARK2 (microtubule affinity regulating kinase 2)
- MAP3K19 (mitogen-activated protein kinase kinase kinase 19)
- ZAN (zonadhesin)
- RPL22L1 (ribosomal protein L22 like 1)
- GLRA2 (glycine receptor alpha 2)
- AGAP1 (ArfGAP with GTPase domain, ankyrin repeat and PH domain 1)
- SON (SON DNA and RNA binding protein)
- PHKB (phosphorylase kinase regulatory subunit beta)
- NACC1 (nucleus accumbens associated 1)
- MYH3 (myosin heavy chain 3)
- ARHGAP23 (Rho GTPase activating protein 23)
- URM1 (ubiquitin related modifier 1)
- TMEM254 (transmembrane protein 254)
- HAT1 (histone acetyltransferase 1)
- ETFBKMT (electron transfer flavoprotein subunit beta lysine methyltransferase)
- CHRNA9 (cholinergic receptor nicotinic alpha 9 subunit)
- CFAP70 (cilia and flagella associated protein 70)
- APC2 (APC regulator of Wnt signaling pathway 2)
- ZNF774 (zinc finger protein 774)
- NECAB2 (N-terminal EF-hand calcium binding protein 2)
- BBS2 (Bardet-Biedl syndrome 2)
- DBN1 (drebrin 1)
- ACSM6 (acyl-CoA synthetase medium chain family member 6)
- MCRIP1 (MAPK regulated corepressor interacting protein 1)
- NF2 (NF2, moesin-ezrin-radixin like (MERLIN) tumor suppressor)
- CHRDL1 (chordin like 1)
- TMEM64 (transmembrane protein 64)
- ZSCAN9 (zinc finger and SCAN domain containing 9)
- WRN (WRN RecQ like helicase)
- EEF1D (eukaryotic translation elongation factor 1 delta)
- SEMA4C (semaphorin 4C)
- TFR2 (transferrin receptor 2)
- LRRC37B (leucine rich repeat containing 37B)
- TBL3 (transducin beta like 3)
- AADAT (aminoadipate aminotransferase)
- YPEL5 (yippee like 5)
- LIPI (lipase I)
- MMADHC (metabolism of cobalamin associated D)
- SEC13 (SEC13 homolog, nuclear pore and COPII component)
- RGS16 (regulator of G protein signaling 16)
- CEACAM1 (CEA cell adhesion molecule 1)
- NDN (necdin, MAGE family member)
- CNNM3 (cyclin and CBS domain divalent metal cation transport mediator 3)
- TUBB4B (tubulin beta 4B class IVb)
- ARSA (arylsulfatase A)

Gene set: ENTPD2
ectonucleoside triphosphate diphosphohydrolase 2. The protein encoded by this gene is the type 2 enzyme of the ecto-nucleoside triphosphate diphosphohydrolase family (E-NTPDase). E-NTPDases are a family of ecto-nucleosidases that hydrolyze 5'-triphosphates. This ecto-ATPase is an integral membrane protein. Alternative splicing of this gene results in multiple transcript variants. [provided by RefSeq, Jul 2008] (NCBI Entrez Gene Database, 954)
